Organism: Homo sapiens
Source: Harmonizome dataset Tahoe Therapeutics Tahoe 100M Perturbation Atlas
Set type: drug perturbation
Association: gene-drug perturbation associations by differential expression of gene following drug perturbation
Measurement: gene expression by RNA-seq

Increased expression (100):
- MEST (mesoderm specific transcript)
- PDE4D (phosphodiesterase 4D)
- IMMP2L (inner mitochondrial membrane peptidase subunit 2)
- HNRNPA2B1 (heterogeneous nuclear ribonucleoprotein A2/B1)
- PRKG1 (protein kinase cGMP-dependent 1)
- PEG10 (paternally expressed 10)
- OGA (O-GlcNAcase)
- MED13L (mediator complex subunit 13L)
- HSP90AB1 (heat shock protein 90 alpha family class B member 1)
- ZNF292 (zinc finger protein 292)
- NFIB (nuclear factor I B)
- PCBP2 (poly(rC) binding protein 2)
- CALR (calreticulin)
- PRELID2 (PRELI domain containing 2)
- APLP2 (amyloid beta precursor like protein 2)
- SBF2 (SET binding factor 2)
- ENO1 (enolase 1)
- EEF1A1 (eukaryotic translation elongation factor 1 alpha 1)
- ZEB1 (zinc finger E-box binding homeobox 1)
- AGAP1 (ArfGAP with GTPase domain, ankyrin repeat and PH domain 1)
- MKLN1 (muskelin 1)
- SFTPA2 (surfactant protein A2)
- CTNNA1 (catenin alpha 1)
- SPAG9 (sperm associated antigen 9)
- THSD4 (thrombospondin type 1 domain containing 4)
- GBE1 (1,4-alpha-glucan branching enzyme 1)
- GOLGA4 (golgin A4)
- FGFR2 (fibroblast growth factor receptor 2)
- PDGFC (platelet derived growth factor C)
- TSHZ2 (teashirt zinc finger homeobox 2)
- ARHGAP21 (Rho GTPase activating protein 21)
- GSE1 (Gse1 coiled-coil protein)
- TEAD1 (TEA domain transcription factor 1)
- MMP16 (matrix metallopeptidase 16)
- NCOR2 (nuclear receptor corepressor 2)
- YWHAE (tyrosine 3-monooxygenase/tryptophan 5-monooxygenase activation protein epsilon)
- COL1A2 (collagen type I alpha 2 chain)
- RSRC1 (arginine and serine rich coiled-coil 1)
- JMJD1C (jumonji domain containing 1C)
- EXOC4 (exocyst complex component 4)
- SEPTIN11 (septin 11)
- ITGB1 (integrin subunit beta 1)
- APP (amyloid beta precursor protein)
- CKAP5 (cytoskeleton associated protein 5)
- TAF15 (TATA-box binding protein associated factor 15)
- AKAP9 (A-kinase anchoring protein 9)
- BAZ1B (bromodomain adjacent to zinc finger domain 1B)
- SFPQ (splicing factor proline and glutamine rich)
- KMT2C (lysine methyltransferase 2C)
- EIF4G2 (eukaryotic translation initiation factor 4 gamma 2)
- PTPN12 (protein tyrosine phosphatase non-receptor type 12)
- P4HA1 (prolyl 4-hydroxylase subunit alpha 1)
- SRPK2 (SRSF protein kinase 2)
- EGFR (epidermal growth factor receptor)
- BTAF1 (B-TFIID TATA-box binding protein associated factor 1)
- KIF11 (kinesin family member 11)
- BBX (BBX high mobility group box domain containing)
- RERE (arginine-glutamic acid dipeptide repeats)
- RAD51B (RAD51 paralog B)
- UBQLN1 (ubiquilin 1)
- MACF1 (microtubule actin crosslinking factor 1)
- TNKS2 (tankyrase 2)
- MYCBP2 (MYC binding protein 2)
- ANKRD17 (ankyrin repeat domain 17)
- PRKDC (protein kinase, DNA-activated, catalytic subunit)
- BNIP3 (BCL2 interacting protein 3)
- XPO1 (exportin 1)
- HMGA2 (high mobility group AT-hook 2)
- DDX3X (DEAD-box helicase 3 X-linked)
- EEF1G (eukaryotic translation elongation factor 1 gamma)
- SCAF11 (SR-related CTD associated factor 11)
- HNRNPU (heterogeneous nuclear ribonucleoprotein U)
- NAMPT (nicotinamide phosphoribosyltransferase)
- PIAS2 (protein inhibitor of activated STAT 2)
- SMAP1 (small ArfGAP 1)
- PGK1 (phosphoglycerate kinase 1)
- NBAS (NBAS subunit of NRZ tethering complex)
- VPS41 (VPS41 subunit of HOPS complex)
- HNRNPM (heterogeneous nuclear ribonucleoprotein M)
- PANK3 (pantothenate kinase 3)
- TPM4 (tropomyosin 4)
- YEATS2 (YEATS domain containing 2)
- MKI67 (marker of proliferation Ki-67)
- BCAS3 (BCAS3 microtubule associated cell migration factor)
- DIPK2A (divergent protein kinase domain 2A)
- TPK1 (thiamin pyrophosphokinase 1)
- CENPE (centromere protein E)
- ARRDC3 (arrestin domain containing 3)
- CAPRIN1 (cell cycle associated protein 1)
- PHLDA1 (pleckstrin homology like domain family A member 1)
- ZFAND6 (zinc finger AN1-type containing 6)
- KMT2E (lysine methyltransferase 2E (inactive))
- MYH10 (myosin heavy chain 10)
- PDE4B (phosphodiesterase 4B)
- BIRC6 (baculoviral IAP repeat containing 6)
- WWOX (WW domain containing oxidoreductase)
- HNRNPR (heterogeneous nuclear ribonucleoprotein R)
- HSP90B1 (heat shock protein 90 beta family member 1)
- LDHA (lactate dehydrogenase A)
- SSBP2 (single stranded DNA binding protein 2)

Decreased expression (100):
- SOX4 (SRY-box transcription factor 4)
- TMSB10 (thymosin beta 10)
- MT2A (metallothionein 2A)
- MGP (matrix Gla protein)
- RAB7A (RAB7A, member RAS oncogene family)
- RPL35A (ribosomal protein L35a)
- RPS8 (ribosomal protein S8)
- RPL31 (ribosomal protein L31)
- RPS23 (ribosomal protein S23)
- RPS6 (ribosomal protein S6)
- RPS19 (ribosomal protein S19)
- RPL32 (ribosomal protein L32)
- LOC112694756 (uncharaterized LOC112694756)
- ACTG1 (actin gamma 1)
- RPLP2 (ribosomal protein lateral stalk subunit P2)
- RPS24 (ribosomal protein S24)
- FTL (ferritin light chain)
- IER3 (immediate early response 3)
- RPL23 (ribosomal protein L23)
- EGR1 (early growth response 1)
- RPLP1 (ribosomal protein lateral stalk subunit P1)
- MTHFD1L (methylenetetrahydrofolate dehydrogenase (NADP+ dependent) 1 like)
- COXFA4L2 (cytochrome c oxidase hypoxia associated subunit FA4L2)
- RPL17-C18orf32 (RPL17-C18orf32 readthrough)
- RPS14 (ribosomal protein S14)
- VIM (vimentin)
- HNRNPH1 (heterogeneous nuclear ribonucleoprotein H1)
- RPL36 (ribosomal protein L36)
- RPS29 (ribosomal protein S29)
- CDK12 (cyclin dependent kinase 12)
- RPS25 (ribosomal protein S25)
- CADM2 (cell adhesion molecule 2)
- TIMP1 (TIMP metallopeptidase inhibitor 1)
- RPL34 (ribosomal protein L34)
- GPC6 (glypican 6)
- PHF14 (PHD finger protein 14)
- HDAC8 (histone deacetylase 8)
- NPM1 (nucleophosmin 1)
- RPS4X (ribosomal protein S4 X-linked)
- MAPK8 (mitogen-activated protein kinase 8)
- NIPBL (NIPBL cohesin loading factor)
- NSA2 (NSA2 ribosome biogenesis factor)
- CBFB (core-binding factor subunit beta)
- FBXO11 (F-box protein 11)
- RPL26 (ribosomal protein L26)
- RPL38 (ribosomal protein L38)
- RACK1 (receptor for activated C kinase 1)
- RPL12 (ribosomal protein L12)
- UQCRQ (ubiquinol-cytochrome c reductase complex III subunit VII)
- HECTD4 (HECT domain E3 ubiquitin protein ligase 4)
- SENP6 (SUMO specific peptidase 6)
- ID2 (inhibitor of DNA binding 2)
- TUT4 (terminal uridylyl transferase 4)
- RPL19 (ribosomal protein L19)
- RPL36A (ribosomal protein L36a)
- TPST1 (tyrosylprotein sulfotransferase 1)
- SRP14 (signal recognition particle 14)
- ATP11A (ATPase phospholipid transporting 11A)
- RPL37 (ribosomal protein L37)
- SERPINE2 (serpin family E member 2)
- PLEKHG4B (pleckstrin homology and RhoGEF domain containing G4B)
- CFDP1 (chromatin remodeling protein CFDP1)
- RPS15 (ribosomal protein S15)
- KDM4B (lysine demethylase 4B)
- PSMD14 (proteasome 26S subunit, non-ATPase 14)
- NFAT5 (nuclear factor of activated T cells 5)
- PACSIN2 (protein kinase C and casein kinase substrate in neurons 2)
- RPS27A (ribosomal protein S27a)
- WNT2B (Wnt family member 2B)
- PRAME (PRAME nuclear receptor transcriptional regulator)
- HMGB1 (high mobility group box 1)
- NPR2 (natriuretic peptide receptor 2)
- RPS5 (ribosomal protein S5)
- HSP90AA1 (heat shock protein 90 alpha family class A member 1)
- HMGA1 (high mobility group AT-hook 1)
- CALM1 (calmodulin 1)
- SF3B2 (splicing factor 3b subunit 2)
- NSD3 (nuclear receptor binding SET domain protein 3)
- AGMO (alkylglycerol monooxygenase)
- S100A9 (S100 calcium binding protein A9)
- ESF1 (ESF1 nucleolar pre-rRNA processing protein)
- SLC39A11 (solute carrier family 39 member 11)
- EIF1 (eukaryotic translation initiation factor 1)
- KLHL20 (kelch like family member 20)
- RABEP1 (rabaptin, RAB GTPase binding effector protein 1)
- UQCRB (ubiquinol-cytochrome c reductase binding protein)
- ARIH1 (ariadne RBR E3 ubiquitin protein ligase 1)
- NNT (nicotinamide nucleotide transhydrogenase)
- PFN1 (profilin 1)
- PDIA3 (protein disulfide isomerase family A member 3)
- RBM25 (RNA binding motif protein 25)
- RPS16 (ribosomal protein S16)
- POM121C (POM121 transmembrane nucleoporin C)
- RTF1 (RTF1 homolog, Paf1/RNA polymerase II complex component)
- CTSD (cathepsin D)
- GMDS (GDP-mannose 4,6-dehydratase)
- GABPA (GA binding protein transcription factor subunit alpha)
- NCOA1 (nuclear receptor coactivator 1)
- ARPP19 (cAMP regulated phosphoprotein 19)
- RPL7A (ribosomal protein L7a)

Gene list: Methylprednisolone succinate_AN3 CA
Methylprednisolone succinate perturbation in AN3 CA cell line (Tahoe Therapeutics)
